STK24 knockdown 96h A375
Homo sapiens, Enrichr library L1000 Kinase and GPCR Perturbations

Set type: genes differentially expressed after knockdown, knockout, mutation or overexpression of the named gene
Resource: https://clue.io/

Up-regulated or higher (300):
ABCB11, ABCC9, ADAM18, ADCY10, ADGRB3, ADRA1B, ADRB1, AGFG2, AKAP4, ANKRD7, ANKS1B, AP4S1, APEX2, APOE, ARHGAP26, ARHGAP28, ASIP, ASMT, ASMTL-AS1, ATP2B3, ATXN3, ATXN7L1, AURKC, AVPR1A, B3GALT5,
BBS10, BCL10, BRD8, BRSK2, BSN, BTBD7, BTG4, C2orf42, C5AR2, CACNA1A, CACNA1H, CACYBP, CADPS, CASC3, CASS4, CCDC59, CCNT2, CCRL2, CCT6A, CDH20, CDK5R1, CEP63, CEP97, CFAP46, CFAP74,
CGREF1, CHGA, CHRNA10, CHRNB3, CHRNB4, CMA1, CNKSR2, CNOT4, COA1, CPLX2, CSN3, CT62, CYLC1, CYP7A1, DDX25, DDX28, DGKB, DGKG, DHX57, DLGAP2, DLL3, DMRT1, DRD3, DSG2, EDC4,
EEF1A1, EEF2KMT, ELK4, EPHA1, EPHB1, EPM2A, EVC, EVI5, FAM86C1P, FBXO24, FCGR1A, FER1L4, FGF3, FGFR4, FOXD3, FOXJ3, FOXL1, FSCN2, FSTL4, GAGE1, GAPDHS, GCKR, GEMIN7, GOLGA6A, GP6,
GPR135, GPR6, GPR63, GPR75, GRID2, GRIN2D, GRK3, GRM1, GUCA1A, H2AC18, H2BC15, H3-4, H4C7, HCG4, HIC1, HS3ST1, HYMAI, ID2B, IFNA2, IFT38, IL12A, IL23A, INPP4A, INSR, ITPK1,
JRK, KATNIP, KCNC2, KCNH1, KCNJ4, KCNQ3, KCNV2, KDM4D, KERA, KIAA0753, KIAA1661, KIF26B, KIF2A, KRT19P2, KRT36, LDHAL6B, LHX1, LINC00837, LLPH, LOC100130741, LOC646934, LRRN2, MAGEL2, MAPKAPK2, MBD2,
MC3R, MDM2, MED7, MED8, MGAT3, MIA3, MKLN1, MKRN2, MLLT1, MORC1, MPIG6B, MRPS12, MTERF4, MTNAP1, MTNR1A, MYO10, MYO7B, NABP1, NCAM2, NEUROG3, NFE2L2, NFIL3, NLRP3, NPPC, NPR2,
NTSR1, NUDT18, NUP54, OBP2A, OR2W1, OR7C1, OR7E156P, PANK3, PAPOLB, PAX3, PCDHGA1, PCDHGA11, PDCD1LG2, PDE10A, PDPK1, PDZD7, PIAS2, PLEKHA6, PLEKHO2, POLR2A, POU4F3, PPIA, PPP1R2C, PPP4R2, PPP4R4,
PPY2P, PRDM16, PRDM9, PROZ, PSMC4, PSMG2, PTPN1, PTPN2, PTPRR, PYCR3, QTRT2, RAE1, RBBP9, RBM19, RBM25, RBMXL2, RGS14, RMC1, RNF8, RNMT, RPL23A, RPL7A, RPS6, RRN3P1, RRP8,
RUNDC3A, RWDD3, SCN7A, SEC14L3, SEMA3D, SENP3, SHH, SIGLEC8, SLC16A8, SLC18A3, SLC25A4, SLC25A42, SLC38A7, SLC4A1AP, SLC4A7, SLC6A20, SLITRK3, SMG7-AS1, SNAPC5, SOX14, SP3P, SPIDR, SSTR1, ST8SIA2, STAM2,
STMN3, SUV39H2, SYT5, TBC1D22B, TBX1, TEF, TEX13A, TFAP2A, TJP1, TMEM120B, TMEM238L, TMEM51, TNP2, TRBV10-2, TREH, TRIM48, TRMT9B, TRPV1, TSC2, TSSK1B, TTLL5, TUBB1, TWF2, VAC14, VIM,
VIP, VSX1, WDR59, WNT6, WSCD2, XRCC4, XYLB, YES1, YLPM1, ZBTB14, ZBTB7A, ZCCHC4, ZCWPW1, ZHX3, ZKSCAN5, ZNF143, ZNF235, ZNF267, ZNF460, ZNF484, ZNF518A, ZNF549, ZNRF4, ZPR1P1, ZSCAN12

Down-regulated or lower (300):
ABCA2, ACTN3, ADAM15, ADAM20, ADAM30, ADAM5, ADAM7, ADCY9, AFF2, ALX3, AMBRA1, AMELY, AMOT, ANKRD26, ANP32CP, ARHGAP24, ATF7, ATF7IP, ATG10, BRD7P3, BRS3, BTNL2, C14ORF56, C1orf159, C3orf36,
CACNB1, CASR, CAT, CAV3, CBX8, CCDC30, CD33, CETN1, CHD2, CHRM2, CHRM4, CHRNA1, CHTOP, CLSPN, CLTCL1, CNGA1, CNGB1, COL4A1, COX10, CREG1, CRISP1, CRYGA, CSF2, CYP2U1, DAPK2,
DCLK2, DDO, DEFB126, DENND6B, DGCR2, DHRS12, DIAPH2-AS1, DIPK2B, DISC1, DLX4, DOLPP1, DRG2, DSCC1, DSTYK, ECE1, EDA, EDDM3A, EDDM3B, EFCC1, EHMT1, EIF3I, ELAC2, ELSPBP1, EMX1, EPB41L4A,
EPB41L4A-DT, EPS15L1, ERC1, EYA3, FAM186A, FAM3A, FLJ11292, FLJ21369, FLOT2, FMO6P, FOXN1, FOXN3-AS2, FURIN, GABRQ, GAPDH, GEMIN8, GGTLC2, GIGYF2, GJB4, GLE1, GLP1R, GNAT2, GOLGA1, GPR107, GPR12,
GPR161, GPR21, GPR31, GPX5, GRIN2A, GUCY1A2, H2AX, H3C12, H4C1, H6PD, HECW1, HEXA-AS1, HFE, HOXA3, HOXC11, HOXC13, IAPP, IBA57, IFNA10, IFNA21, IFNA4, IFNW1, IKZF4, IL17A, IL17RC,
IL22, IL25, IL3, KCNA10, KCNA2, KCNB2, KCNJ5, KCNJ9, KCNMB2, KHDRBS1, KIAA0408, KIAA0509, KIR3DX1, KLF12, KLF17P1, KLHL35, KRT32, KRT37, KRT38, KRT83, KRTAP2-4, LARP4B, LDHB, LINC00652, LINC01587,
LOC100093698, LOC100131532, LOC100272228, LOC100287483, LOC100288594, LOC100506571, LOC100507164, LOC145678, LPCAT3, LRRC37BP1, LRRC41, LSM5, LTBR, MAGEB4, MAGIX, MAP2K7, MAPKAPK3, MAS1, MASP1, MC2R, MCCC2, MED14, MED9, MEF2D, METTL25B,
MLLT10, MPL, MUC8, MYL10, MYO3A, NAGLU, NCR2, NF1, NFX1, NHLH1, NIPAL3, NKX2-1, NOP14, NOS1, NR6A1, NTN1, NUDT7, NXPH3, NYX, OCLM, OGFOD3, OGFR, OR12D2, OR1D2, OR1F1,
OR1F2P, OR2H1, OR2S2, OR7C2, PAK3, PAX4, PCDHB1, PDE1C, PDE6A, PDE6B, PDPR, PHEX, PHF2, PIGO, PLAAT2, PLXND1, PNLIPRP1, POU6F2, PPP5C, PRR34, PSG11, PSMB8, PUM1, PXMP4, RBP3,
RECQL5, RFC2, RFPL3, RFX3, ROS1, RPIA, RPL18, RPL19, RPL27, RPL9, RPS10, RPS15A, RPS20, RPS24, RPS27, RPS29, RPS4X, RRH, RUNX2, RXRA, SAG, SCAMP3, SERPINB10, SHMT1, SHOX,
SIM1, SIPA1, SIRT4, SLC14A2, SLC15A1, SLC19A4P, SLC49A3, SLC4A5, SLC5A5, SLC5A7, SLC6A5, SMAD5-AS1, SMG5, SNAI1, SNTB1, SOX30, SPAG11B, SPIN2A, SPINT3, SPTLC3, SRSF10, ST3GAL4, ST7L, SYNC, TACR1,
TAF6L, TBX4, TBX5, TCP10L3, TEX41, TFDP3, TMC7, TMEM39B, TMEM63A, TMLHE, TMPRSS5, TNK2, TNNI3K, TP63, TRAF2, TRPV5, TSPY1, TUBGCP4, UBAP2L, USP22, VCP, WBP11, ZBTB22, ZNF589, ZNF614
